# PACS2

Organism: Homo sapiens
Source: Harmonizome dataset CM4AI KOLF21J CRISPRi Gene Perturbation Atlas
Set type: gene perturbation
Association: gene-gene perturbation associations by differential expression of gene A following perturbation of gene B
Measurement: gene expression by RNA-seq

phosphofurin acidic cluster sorting protein 2.  (NCBI Entrez Gene Database, 23241)

Increased expression (253):
PDILT, OR10A2, VSTM2A, SKOR1, GJB5, LRRC56, CACNA1I, NPSR1, MT1HL1, CIITA, MYCT1, SLC39A2, IL5RA, SIRPB2, GJA4, DNAJC5G, SLC5A9, WDR87, SLC26A9, SLC26A4, OR52A5, TMEM176A, HGD, UNC13C, NOD2,
C11orf87, FAM221B, HBB, MMP20, ATOH8, MYO16, SP6, SP5, CHRNB3, NMUR1, HES2, NWD1, TLDC2, SETSIP, LRRC63, TRPV3, GLRA3, RGPD3, CRH, CHL1, OCSTAMP, LGI1, GMNC, GNG13, FOXJ1,
HEPHL1, NPY, P2RY8, SPMAP2L, OTOF, GBP6, TAS2R60, DUSP9, DNAAF1, OR2T8, PDF, SPMAP1, OR52E4, LY6K, UGT2B4, RAB6D, SMIM41, CPNE8-AS1, INSYN1, SMIM35, MINDY4B, MEIOSIN, ODAPH, ALKAL1, PCARE,
RTL9, GK3, SMIM38, LGSN, LRRC70, CLIP4, AMBP, NXPE1, TRIM63, IRF8, LTBP2, PCDHA7, RAB44, ISM2, FPR3, ZNF98, OR8D4, LRIT3, SAA1, CLEC17A, BARX2, CDSN, CCR3, LSP1, TBX3,
SLC9A3, MC1R, MIP, IL4, USH1G, SLC11A1, SPATA9, CCL27, SAMD9, APOH, ANTXRL, MAGEB17, PTPN20, CD177, MESP1, ITGB3, PTGDR, ACKR3, BAHCC1, POTEF, NPAS4, GLT6D1, CFAP47, SLA2, KLK5,
SLC6A17, TMED6, PRM1, GET4, PSKH2, KRT222, CXCR4, EMP1, CGB2, EVPLL, EDN3, LMOD2, IL19, NIM1K, SLC22A24, GAGE10, CYP2C19, CYP4B1, KIF19, LPO, RAB7B, LANCL3, OR56B1, GPRC5A, PCDHAC2,
RAB6C, DDI1, NLRP9, HRG, NR2F1, LMX1B, CD22, LAMB3, SPINT4, PRSS22, ADCY4, AMDHD1, SPHKAP, FCRL6, CCDC166, RGS8, QRFP, INCA1, GDPD4, ARL13A, TSPAN19, NAT16, SCARF2, LINC02798, LAMP5,
PIGA, KCNH6, DPYD, PACSIN1, UGT3A1, DNAI3, TRMO, DNAL4, HAP1, WASHC3, ABI3, CCDC184, KCND3, XKR7, TDRD12, CA4, GREM2, RSPH10B2, ATG9B, TPM1, KCNG1, ERMAP, C6orf47, FXYD7, TUSC2,
SEC22B, RAB17, CNPY4, SCARA5, LCN10, GALR3, TOP1, SLC35F6, MMP24, WWP1, SRRM2, KIAA0825, RAB5B, B3GALT2, AMN, ABCA13, MCM3AP, ZNF670, RGPD5, C10orf90, ANKRD61, MAP4K1, NPIPB2, CD36, EPHA7,
SPG7, RNF38, MICALL1, CALD1, IPO11, BEAN1, MRPL49, CACNB2, UBQLN4, ATP10B, PCSK2, SGO1, C1orf50, PTK2B, ZNG1A, NDC1, DUS2, GOSR1, ELF2, ARHGEF35, RAI2, PTP4A2, CCNB2, EPN1, PTPN4,
CNOT6L, ZFP64, ADCY5

Decreased expression (129):
HBZ, SYCP1, SCN3B, PLGLB1, PCDHB12, PRSS50, CLDN5, DCAF12L2, IL31RA, ITGBL1, MSX1, NLRC4, ZNF582, LCP2, TIE1, FGF4, SLC25A20, TMEM221, HCRTR2, DEGS2, ZFP57, ZNF404, OR6A2, TMEM215, ADAMTS9,
CCDC92, CFAP45, MXRA8, BHMT, LRRC3, LMOD3, SPATC1, GCKR, FBP2, WFDC1, ACSS1, CAMK2B, MAP3K19, CCDC178, ZNF365, BCO2, PLEK2, CYP2C8, POU2AF3, ZNF165, BEND5, PPP3R1, CCNE1, MYO15A, SLC7A11,
VCP, NUDT1, HEYL, TNFRSF13C, MANSC1, SLC25A6, ZNF367, ZNF7, ARFGEF3, VPS16, ZNF696, ACTMAP, PLA2G7, ZNF337, SRSF12, COL13A1, STRIP2, PPEF1, NIP7, HINT2, PLA2R1, MED18, MAK, CHRM2, BRMS1,
SAXO2, H3C1, BORCS6, DNAJC9, ACOT8, NDEL1, GLA, NEIL1, VSTM2L, CIAPIN1, PROM2, KCTD3, COL6A3, CXCL5, SALL2, STIP1, STAT1, RCN2, WDR74, H3C8, SLC35E3, GPR63, DNASE1, RELL1, SLC33A2,
MRAP2, ACAD10, UPF3B, TTC23L, H1-3, NBEA, DYNLRB1, TRIM35, RNFT1, C5orf63, PRKRIP1, ARC, NPM3, LRIG3, ITGB3BP, ADGRG6, ABLIM2, LRRN1, SEMA4B, NOSIP, LARS2, UBE2Q2, ANKS1B, ZNF438, CNPY2,
CERS4, UQCRC1, IGF2BP1, NBPF9
